Organism: Homo sapiens
Source: Enrichr library Table Mining of CRISPR Studies
Set type: hits from tables of published CRISPR screens

Genes (9):
TEK TBK1 IL20RB OPTN EFEMP1 WDR36 ASB10 NTF4 LTBP2

Gene list: Glaucoma loci candidate associated genes, PMC6059695 (Table1)
Study: PMC6059695
